Organism: Homo sapiens
Source: Harmonizome dataset NIBR DRUG-seq U2OS MoA Box Gene Expression Profiles
Set type: drug perturbation
Association: gene-drug perturbation associations by differential expression of gene following drug perturbation
Measurement: gene expression by RNA-seq

Increased expression (3):
- MYL6 (myosin light chain 6)
- PTPMT1 (protein tyrosine phosphatase mitochondrial 1)
- BEST1 (bestrophin 1)

Decreased expression (99):
- TSPO (translocator protein)
- LAGE3 (L antigen family member 3)
- COX8A (cytochrome c oxidase subunit 8A)
- MZT2B (mitotic spindle organizing protein 2B)
- MZT2A (mitotic spindle organizing protein 2A)
- GUK1 (guanylate kinase 1)
- NME1-NME2 (NME1-NME2 readthrough)
- SERF2 (small EDRK-rich factor 2)
- CST3 (cystatin C)
- RPL18 (ribosomal protein L18)
- MAP3K12 (mitogen-activated protein kinase kinase kinase 12)
- FKBP2 (FKBP prolyl isomerase 2)
- C19orf33 (chromosome 19 open reading frame 33)
- NHP2 (NHP2 ribonucleoprotein)
- ARPC4-TTLL3 (ARPC4-TTLL3 readthrough)
- RPS3 (ribosomal protein S3)
- RPLP1 (ribosomal protein lateral stalk subunit P1)
- GADD45GIP1 (GADD45G interacting protein 1)
- BCL7C (BAF chromatin remodeling complex subunit BCL7C)
- GPX4 (glutathione peroxidase 4)
- COX6B1 (cytochrome c oxidase subunit 6B1)
- RPL18A (ribosomal protein L18a)
- ANAPC11 (anaphase promoting complex subunit 11)
- SSNA1 (SS nuclear autoantigen 1)
- SIRT6 (sirtuin 6)
- MRPL13 (mitochondrial ribosomal protein L13)
- CARHSP1 (calcium regulated heat stable protein 1)
- TMEM54 (transmembrane protein 54)
- SNRPB (small nuclear ribonucleoprotein polypeptides B and B1)
- EIF5AL1 (eukaryotic translation initiation factor 5A like 1)
- CAVIN1 (caveolae associated protein 1)
- GAPDH (glyceraldehyde-3-phosphate dehydrogenase)
- RPL37A (ribosomal protein L37a)
- HSD17B10 (hydroxysteroid 17-beta dehydrogenase 10)
- LEMD2 (LEM domain nuclear envelope protein 2)
- PPCDC (phosphopantothenoylcysteine decarboxylase)
- RPS19 (ribosomal protein S19)
- UBTD1 (ubiquitin domain containing 1)
- ZNRD2 (zinc ribbon domain containing 2)
- TFDP1 (transcription factor Dp-1)
- INAFM1 (InaF motif containing 1)
- SLC2A1 (solute carrier family 2 member 1)
- FES (FES proto-oncogene, tyrosine kinase)
- POLR2L (RNA polymerase II, I and III subunit L)
- YDJC (YdjC chitooligosaccharide deacetylase homolog)
- JPT1 (Jupiter microtubule associated homolog 1)
- CCNI (cyclin I)
- SELENOW (selenoprotein W)
- RPS15 (ribosomal protein S15)
- TIMM17B (translocase of inner mitochondrial membrane 17B)
- SORBS3 (sorbin and SH3 domain containing 3)
- RPS19BP1 (ribosomal protein S19 binding protein 1)
- RHOG (ras homolog family member G)
- CCDC85B (coiled-coil domain containing 85B)
- YIF1A (Yip1 interacting factor homolog A, membrane trafficking protein)
- LGALS1 (galectin 1)
- SCO2 (synthesis of cytochrome C oxidase 2)
- COG4 (component of oligomeric golgi complex 4)
- COX5B (cytochrome c oxidase subunit 5B)
- COMMD4 (COMM domain containing 4)
- SDC4 (syndecan 4)
- BOLA2B (bolA family member 2B)
- GPS1 (G protein pathway suppressor 1)
- PSMD3 (proteasome 26S subunit, non-ATPase 3)
- CENPX (centromere protein X)
- PRDX5 (peroxiredoxin 5)
- NPM3 (nucleophosmin/nucleoplasmin 3)
- RPS2 (ribosomal protein S2)
- YIF1B (Yip1 interacting factor homolog B, membrane trafficking protein)
- TUFM (Tu translation elongation factor, mitochondrial)
- MRPL12 (mitochondrial ribosomal protein L12)
- DNPH1 (2'-deoxynucleoside 5'-phosphate N-hydrolase 1)
- DDAH2 (DDAH family member 2, ADMA-independent)
- PTGES2 (prostaglandin E synthase 2)
- UBE2C (ubiquitin conjugating enzyme E2 C)
- SIVA1 (SIVA1 apoptosis inducing factor)
- ZNHIT2 (zinc finger HIT-type containing 2)
- TRABD (TraB domain containing)
- MAP7D1 (MAP7 domain containing 1)
- TMEM109 (transmembrane protein 109)
- HSPB2 (heat shock protein family B (small) member 2)
- AP5S1 (adaptor related protein complex 5 subunit sigma 1)
- SNRPC (small nuclear ribonucleoprotein polypeptide C)
- ERI3 (ERI1 exoribonuclease family member 3)
- MON1A (MON1 vesicular trafficking associated A)
- PHPT1 (phosphohistidine phosphatase 1)
- VPS28 (VPS28 subunit of ESCRT-I)
- KRI1 (KRI1 homolog)
- PAFAH1B3 (platelet activating factor acetylhydrolase 1b catalytic subunit 3)
- RPS26 (ribosomal protein S26)
- TAGLN2 (transgelin 2)
- AP2S1 (adaptor related protein complex 2 subunit sigma 1)
- DOK7 (docking protein 7)
- THAP3 (THAP domain containing 3)
- PDLIM2 (PDZ and LIM domain 2)
- OAZ1 (ornithine decarboxylase antizyme 1)
- RPL8 (ribosomal protein L8)
- RPS25 (ribosomal protein S25)
- PLOD1 (procollagen-lysine,2-oxoglutarate 5-dioxygenase 1)

Gene list: AC-11-BO01_0.01uM
Dose=0.01uM, N-Phthalyl-L-tryptophan, DNMT direct inhibitor targeting DNMT1 (Novartis, 702558)
Link: https://pubchem.ncbi.nlm.nih.gov/compound/702558
